Organism: Mus musculus
Source: Enrichr library RNAseq Automatic GEO Signatures Mouse
Set type: genes differentially expressed between conditions of a GEO RNA-seq study

Up-regulated or higher (250):
Abca1, Acsbg1, Acvr1b, Adam23, Adgrg5, Adrb2, Agl, Ank, Ano10, Anxa11, Aplp2, Apol9a, Ar, Arhgap35, Arhgef11, Arhgef5, Arnt2, Aspn, Atrnl1, B3galt5, Bbc3, Bgn, Bmpr1a, Bmpr2, Bst2,
Btg1, C1ra, Cald1, Calu, Capn3, Capn6, Cav1, Ccdc102a, Cd34, Cd81, Cd96, Cdc42bpa, Cdk14, Cdkn2a, Chn2, Chst10, Cish, Clcf1, Cnn3, Cntln, Col1a2, Col3a1, Col4a6, Col5a2, Col6a1,
Col6a3, Colec12, Coro2a, Crmp1, Csf1, Ctla4, Ctnna1, Ctnnd1, Ctsf, Ctsl, Cttnbp2nl, Cuedc2, Cul9, Cxcl12, Cyth3, Dclk2, Ddit4, Ddx43, Dglucy, Dip2c, Dlg5, Dnaja4, Dock7, Dok2, Dscam,
Dse, Dst, Dusp1, Dusp2, Dynlt1-ps1, Dzip1, Efemp1, Ehd2, Eml5, Epb41l2, Epn2, Eya2, Fcrl1, Fkbp9, Fn1, Fosl2, Foxg1, Foxo3, Foxp3, Gabarapl1, Galnt2, Gbp10, Gdpd3, Gm10167, Gm1043,
Gm15501, Gm3375, Gm4956, Gm9923, Gng12, Gns, Gpc1, Gpc4, Gprasp2, Grb10, Grn, H2-Oa, H2-Q6, Hmgn1, Cpd, Idh1, Ifi44, Ifit1, Ifitm3, Ifngr1, Ifngr2, Igha, Il4ra, Il7r, Iqsec1,
Itga5, Itm2a, Kcna2, Kitl, LHFP, Lix1l, Lrig1, Lrrc32, Luzp1, Luzp4, Lynx1, Maco1, Magi3, Matn2, Megf8, Mfge8, Mical3, Mturn, Mvb12b, Myh10, Myo1e, Myof, Nav2, Ncam1, Nebl,
Nedd4, Nfix, Nid1, Myc, Nr4a1, Nr4a2, Nynrin, Oas2, Oasl2, P3h1, P4ha1, Pakap, Pam, Parp12, Pcdh19, Pcyox1, Pde8a, Peak1, Peg3, Phldb2, Phlpp1, Pik3r3, Plcb2, Plcb4, Plekha1,
Postn, Ppfibp1, Ppp3ca, Prrx1, Ptgr1, Ptgs2, Ptpdc1, Ptprf, Rab34, Resf1, Rgs1, Rgs2, Rnase4, Rnf150, Rnf43, Rorc, Rpl3-ps1, Rpl7a-ps7, Rxra, Ryk, Scamp1, Scarb2, Scart2, Scmh1, Sdc4,
Sec16b, Serpini1, Sgk1, Sh3pxd2a, Sik1, Slc38a2, Slc38a4, Slc44a1, Slit2, Smad1, Smad3, Sned1, Sparc, Spats2, Spock2, Srxn1, Steap2, Stxbp1, Sytl2, Tceal3, Tcn2, Tdrd7, Thbs1, Thbs2, Timp2,
Tjp1, Tnc, Tnk2, Tpm1, Treml2, Tsc22d1, Tsc22d3, Tspan4, Ttbk1, Ttc28, Ttc3, Txnip, Usp18, Usp20, Vcan, Vdr, Whrn, Wls, Wwc2, Ywhaq-ps3, Zc3h7b, Zfhx3, Zfp36l2, Zmynd11, Znrf3

Down-regulated or lower (250):
Ablim1, Abtb3, Adcy7, Adgre5, Aff3, Agap2, AI467606, Akna, Angptl2, Apobec3, Apobr, Arhgap26, Arhgdib, Arhgef3, Arid4a, Arpc1b, Atxn1, B3gnt2, Baz1a, Baz2a, Bcl6, Birc6, Btbd6, Btla, Casp1,
Ccdc28b, Cd2, Cd22, Cd247, Cd27, Cd28, Cd3d, Cd3e, Cd4, Cd82, Cd84, Cdc25b, Cebpa, Cep97, Clk1, Cln3, Cmah, Coro1a, Cotl1, Crlf3, Cxcr3, Cyfip2, Dck, Def6, Dock2,
Dock8, Dop1b, Dusp7, E2f2, Elk4, Elmo1, Esm1, Evi2b, Fam169b, Foxn2, Frmd8, Fxyd5, Fyn, Garin3, Gcsam, Gdi2, Gimap3, Gm10171, Gm11841, Gm12254, Gm14633, Gm14699, Gm6741, Gm8369, Gpm6b,
Gpr155, Gpr183, Gramd1b, Gstt2, Gzmk, Hcls1, Hcst, Hivep2, Hivep3, Ighg1, Ighg2b, Ighg2c, Ighv1-50, Ighv1-80, Ighv1-82, Ighv15-2, Ighv2-6, Ighv5-4, Ighv5-9-1, Ighv8-8, Ighv9-4, Igkv1-135, Igkv12-44, Igkv13-84, Igkv14-100,
Igkv2-137, Igkv3-12, Igkv4-68, Igkv4-90, Igkv6-17, Igkv6-23, Igkv6-25, Igkv8-19, Ikzf1, Il10ra, Il16, Il18rap, Il6ra, Impdh2-ps, Inpp4b, Inpp5b, Ipcef1, Iqgap1, Irag2, Isyna1, Itga4, Itgal, Itgb1, Itgb2, Itpr1,
Klf3, Klhl6, Klrb1c, Kpna2, Ksr1, Laptm5, Lax1, Lcp2, Lef1, Lnx2, Lrrfip1, Lsp1, Maf, Malt1, Map3k1, Map3k5, Map4k1, Matk, Lpcat4, Mpzl3, Ms4a6b, Myo1f, N4bp2l1, Naa10, Nab1,
Nanos1, Nckap1l, Neil1, Nfatc1, Nfatc2, Nfatc3, Nipal3, Notch1, Npepl1, Nsd1, Nuggc, Nup153, Nup210, Nxpe3, Pbxip1, Pced1b, Peli1, Pfkp, Pfn1, Pglyrp1, Pitpnm2, Popdc2, Pou2f2, Ppp2r5c, Ppp3cc,
Prex1, Prg2, Mbp, Prkca, Prkcb, Psen2, Ptpn1, Ptpn11, Ptpn22, Ptprc, Pycard, Rab27a, Rac2, Rbm4, Retreg1, Rhof, Rilpl2, Rin3, Rnf19a, Rnpepl1, Rpa1, Sash3, Sbno2, Sdcbp2, Sema4d, Sema7a,
Septin1, Sh2d3c, Shkbp1, Slamf6, Slc29a1, Slc37a1, Slc41a1, Slc43a1, Slc4a7, Smco4, Smpdl3a, Smpdl3b, Sostdc1, Spata13, Spint2, Spn, Stard10, Stat4, Stat5b, Stk4, Syt11, Tbc1d10c, Tbc1d4, Tent5c, Tet3,
Themis, Thtpa, Tln1, Tnfaip8l2, Tnfrsf14, Tnfrsf26, Traf1, Trim8, Trpv2, Tspan13, Ucp2, Unc119b, Unkl, Usp38, Utrn, Vps54, Vsir, Xylt1, Zap70, Zbtb1, Zbtb7b, Zc3h12d, Zfp831, Zfpm1

Gene list: Impact Ezh2 Helper Tfh GSE103386 1
Study: GSE103386
